Gene list: MCF7 BUSULFAN 100NM 24H
Species: Homo sapiens
Database: Enrichr library Sciplex Drug Perturbation Signatures 2025
Set type: genes differentially expressed after treatment with a drug or compound
Resource: https://jaspar.elixir.no/

Up-regulated or higher (499):
RPSA, HSDL1, PLIN3, SERF2, HSD17B4, HSPH1, PRKAR2A, BUB3, ANXA2, LARGE1, NCKAP1, ARPC2, DEAF1, ATP6V1G1, MARK2, SMC4, EEA1, SPATS2L, KRT18, ARHGAP26, CWC27, DENND1B, RPL36, SRPK2, SOS2,
ANAPC7, CAPZA1, COG5, SPECC1, RPL37, TRAM1, ZCCHC7, XBP1, CFAP44, ARPP19, NINJ1, ENO1, DEK, MCCC1, HIF1A, RERE, RBM6, ZBTB7A, ZNF2, TRIM33, P4HB, PPP1R13B, BICD1, CALM2, MAPK14,
PDXK, HLA-E, DLGAP4, RPS11, ZNF106, TBX2, ABAT, UBC, H1-10, PRRC2C, VKORC1L1, ADNP, GAPDH, KPNA6, ATXN7L3B, SLC6A14, AKAP10, ZCCHC14, IWS1, RAP1A, PPP4R3A, KPNB1, PHF21A, SRRM2, TBC1D9B,
UBE2Q1, ZNF592, ZNF280D, LRRC8A, USP32, OST4, SEPTIN7, CDC42BPB, GPR137C, PKM, SOCS4, CELSR2, PPDPF, DDX24, STRN3, POLDIP3, TPD52L1, TAOK1, RNASE7, PSMD12, NUMA1, PACS1, NSMAF, TENT5A, KMT2E,
ABCA5, PARP14, CCM2, ZNF254, ZFYVE16, FOXN3, TMEM50A, SET, TACO1, INVS, SLA2, TNRC6A, PLXND1, CCT4, GATAD1, REEP5, GLCCI1, SMARCA4, GLRA3, GOLGA4, GREB1L, CMYA5, XPNPEP3, CCNG1, LGALS3BP,
GLG1, ZNF652, TGOLN2, OSBPL10, RPL7L1, GNPNAT1, UBA52, APLP2, KATNIP, VWA8, NSD3, PAPSS2, ILF3, SCUBE2, ATXN2, FOXO1, MCM4, ADGRV1, RAB31, ELOF1, XIAP, BPTF, GLCE, PSMD6, TMEM248,
APP, ADAM2, PMP22, LLGL2, SLC38A2, HOMER2, DENND4C, PDXDC1, TTBK2, KMT2A, RAPGEFL1, TFDP1, IGFBP5, LPCAT1, IFI27, RALGAPA1, GNAS, ACTG1, PCYT1A, UBXN4, TBC1D1, ATXN7, POU2F1, GPBP1L1, VCP,
ZFHX3, PNPLA8, SOS1, PPIF, MAPKAP1, ULK1, ASXL2, ZNF217, UBL4A, DENND1A, THRB, PSMA5, KTN1, QRICH1, SCAF8, HMCN1, SLC44A1, ILRUN, SLTM, RRAS2, MALRD1, RHOBTB3, PI4KA, KDM5A, ARHGAP5,
LOC112694756, CST3, RPS18, DTNA, SMAD5, SCD, MAD1L1, USP37, KCMF1, AKAP11, FRMD5, GSK3B, ANXA7, H1-3, CCT5, CADM1, NEDD4L, TAX1BP1, IFI6, ROCK1, SMARCC1, YIPF4, HIP1, EEF2, LIMS1,
MKI67, APEX1, GIGYF2, EIF2AK2, BRD2, MACROH2A1, PHACTR2, ADAM10, UBE3A, DCPH1, SULF2, WWOX, ARFGEF1, RBM28, KRT19, SORT1, CXXC5, ECE1, BTBD9, PLOD2, MED13, PHF3, NBEA, NRP1, LRP5,
PRLR, AGAP3, ITPR2, CD151, COG8, EHMT2, ADIPOR2, MYO19, CNKSR3, HSPB1, PPP6R2, ZNF609, TOB1, KPNA4, RPL18, PPP6R3, WDR20, PRELID1, ARHGAP35, TUBB, CCND1, UGGT2, SDF4, EIF5, FAM53B,
MSL2, DNAJA1, GOLM2, MPP2, MAN2A1, ZNF292, EFCAB14, ZC3H13, COASY, MIB1, ASH1L, DDX41, CYP1B1, HDLBP, RAB35, TUBA1C, FAF2, ATIC, USP42, BCAR1, SLC12A2, FIGN, MPHOSPH6, ERO1A, SEM1,
AGR2, SMG5, HSP90AB1, WNK1, STAU1, DCDC2, CALCR, PGR, LARP1, DIAPH3, CDC27, NQO1, VPS13A, AP1M2, CAMK2G, GRK2, HNRNPA2B1, ATP6V0D1, EPHA6, PTPN1, ZKSCAN1, EIF4G3, MYH14, ANAPC11, LIN54,
OAS3, KHSRP, BRAF, CBX5, ATRN, RBPJ, RPL38, APOD, RPL11, MLEC, CCNI, TOP3A, AKAP9, HSP90AA1, LARP4B, TANC2, RHOC, ATP5F1D, NPNT, SLC2A13, RELL1, KCNK1, EXOC6B, NCKAP5, RSRC2,
RPS27, CDC37, REEP3, RPS7, HIPK2, CEACAM6, RACK1, BRD4, RABEP1, RDX, BRWD1, FNBP1, CCAR1, SETD3, XKR6, AP2A2, PHIP, FAM185A, AFF4, CFDP1, NUDCD3, CSNK1G1, TENM3, LATS1, MYCBP2,
PPP1R12B, GATAD2A, SLC35E1, KRT8, RPL39, NCOA1, COPS6, PSMD1, RPRD1A, CCDC47, DCBLD2, PPM1D, ARID1A, SEC61A1, RILPL1, NPM1, GOLGB1, ORAI2, RPL13A, DNAJC21, LAMP2, SNTB2, SLC38A1, STC2, GAN,
CAMKK2, TPST1, TCF25, CSNK1A1, COL18A1, ANKRD11, ACLY, SRPK1, RNF13, NIPBL, ZRANB3, CCNB1, NFAT5, SRGAP1, ADCY1, MTPN, KIF16B, MESD, RTN3, MRPL13, SSB, MAVS, OGFR, VPS72, SMAP1,
BIRC5, STK38, YWHAG, EDC3, ATP6V0B, ACTN1, RAD9A, SSH1, RPS25, CSDE1, TTF2, CUEDC1, TBC1D9, PGPEP1, KIDINS220, TOM1L2, BRI3BP, UBR4, SLC39A6, SOX6, RAD23B, TMCC1, SPOPL, PTPRK, TCF3,
ASTN2, SHISA5, SCRIB, DCAF10, ASAP2, LGALS3, WDR33, AP3D1, ULK4, CCDC186, LGALS12, MEPCE, CA12, TRIM37, MSI2, TPD52, HINT1, TCERG1, MAP3K7, RGS6, GNB2, TAF3, GPC6, GSTM3, HSPD1,
PLEKHA7, ERBB4, TFF1, PABPC1, GCC2, NUCKS1, DLGAP3, RPS2, KANSL1L, SARS2, BLTP1, MRE11, BCAS3, ABL1, GTF2I, RHOA, ANKRD50, TPBG, RPL19, ESR1, RPN1, UGDH, RAB11FIP1, UQCC1

Down-regulated or lower (500):
ATP9A PCLO WWP1 MAP3K20 PRRC2B ITCH AKAP13 GNGT1 PEAK1 TXNDC11 ZNF83 COP1 SVIL RPS9 PNKD EIF2S3 STK24 TOGARAM1 NEDD9 CD63 PRPF40A RTN4RL1 MYO16 RTF2 ZNF33A
LATS2 UBE2L3 MAPK1IP1L SH3BP5 USP25 LRIG1 NVL DNAAF9 RTN4 RIPK1 BMPR1B DHCR7 FGF12 RUNX1 KLC1 SFMBT2 CDK13 AMZ1 RIPK2 KMT2C SYNE2 ATP6AP1 COL4A5 SLC25A43 NFIB
LITAF YWHAE BID DLG1 OGA WWC1 REPS1 MARK3 CDYL TMEM178B MEIS2 SCLT1 FUS RPS4X ELAPOR1 ETF1 ZFP64 NAV2 UBR2 RPS6KB1 DST DSCAM UBE2I WDR70 MYO5C
UBAP2 TPX2 CASK PNKP SERPINA2 MAP4K3 ECHS1 HLCS PTPRF NUDT5 PIAS1 BMP7 POLR1B SQSTM1 RPN2 FARP2 EPCAM TET2 TCF7L2 GRB2 GOLGA2 SINHCAF GPHN KIF13A EIF3H
LEPROT EIF2AK3 ZNRF3 KIF18B BBX AGAP1 SEMA3C DOP1B LARS2 AK1 RPL30 PTPN3 CTNNA3 THSD4 ZNRF2 IQGAP1 ZNRF1 GLE1 JMJD1C RPL15 DNMT1 SLC9A1 PIK3C2A SND1 PLCB1
KLHDC10 EPHA4 ADGRG6 GPRC5A HS3ST3A1 LDLR ZC3H18 PPM1H PLXNA3 PTBP3 AOPEP DAAM1 RAPGEF2 UBAC2 MYO1D PPCDC S100A10 ADARB1 USP3 INTS2 LSR CORO1B ACTN4 RAB10 SENP6
ZNF75D OSBPL8 NCS1 ABR WAPL MAST4 TSPAN15 LSM14A KCNJ3 EPHB4 TRPS1 SEPTIN9 AVL9 CHCHD3 NEDD4 SERPINA3 ELP2 KIAA1958 SFTPA2 MZT2B BRIP1 JPT2 HSF1 BRCC3 ATP1A4
ADCY9 PRKAG2 AQR PLCG1 EZR PTPRG RPL28 B4GALT1 USP34 COIL UBTF MAP4K4 TRIM27 MGMT ZHX2 PKP4 CARS1 PDE7A UQCRC2 RNGTT CDK6 GREB1 SFPQ RPL12 COX6C
APPBP2 CTCF DNAJC1 NHS SMYD3 VAPA YAP1 PIP4K2A UBE2E2 NIPAL2 PBX3 NCOR1 ESYT2 HNRNPUL1 KIF3B ZFAND6 DDX5 FANCI SYNGAP1 DYNC1H1 MAML3 MORF4L1 INO80 RPL8 TUBD1
WWP2 FBXL20 RPL32 H3-3B VPS13B RMND5B SLC25A3 PARVA ARHGAP12 AGO3 RPS5 ASPM ASCC1 NPEPPS UBE2G1 XRCC4 TARBP1 OLA1 TOP6BL DCAF4 SEC13 SKIL CLIP1 DPH6 PTGES3
DIS3L2 TRIR EPC1 MIDEAS FUT8 YTHDC1 MUC16 TYK2 GNAQ SLMAP FMN1 MAP2K1 ZNF644 MYH9 PFKFB3 STOX2 SLC25A12 PALLD PAWR FANCC EVL ETFA ELOVL6 CLSTN2 TNPO3
MAP3K14 SYTL2 BCL2L1 PBX1 CLSTN1 ENOSF1 CAMK1D RPS14 TXNIP AUTS2 CRY1 ATXN7L1 NSD1 MYOF ZER1 IDH2 GFRA1 DSTN MARCHF6 GALNT6 PLEC API5 ANAPC5 MVD DTNB
SLC24A3 CAPZB LRRFIP1 TANC1 RPS6 CUX1 AUH SEZ6L2 CSE1L EEFSEC SLC19A1 PFN1 KHDRBS1 SUMO2 THBS1 PPA2 CEP350 SEC23A LMNB1 PTBP2 ARL15 FRYL RPS10 WDR37 NEBL
SIL1 SERINC5 SMIM14 JAK2 SAP30BP ARHGDIA IGF1R TIMELESS CHD6 WWC2 ORC4 TMEM164 MDN1 TRA2A SIDT1 PIEZO1 KDM2B PARD3 TBC1D15 KYNU MNAT1 TOP1 UACA MGA DCAKD
SGCG KCNK6 CLIC4 MLLT3 FBXO28 PIK3R1 MAP2K4 VTA1 SLC9A2 MREG CCDC170 ABCA12 DDAH1 IMMP2L CRIP2 NBEAL1 ROBO1 GNA12 TRMT112 ZFR RNASE12 LRP1B PCED1B APTX LRP10
SOBP PTPN12 VPS13D CMSS1 EIF4G1 ITGB4 SLC16A6 COPE TTC27 CYRIB ERN1 CAAP1 LAPTM4B ZDHHC20 ARSG PDIA5 ZSWIM5 CREB1 G2E3 PARD6B ZFAND3 ARHGAP10 ANKS1B RBM47 GALNT10
PUM2 LGR4 TAB2 PTPRE CCSER1 ATAD2 JARID2 UBL3 LMBR1 PA2G4 NECTIN2 BRCA1 ITPK1 WDR45 VMP1 DDOST EXT1 EMP2 PDZRN3 PITPNC1 SLC7A1 ATXN10 REV3L CPT1A EAPP
ADAMTS19 RPL4 TCF12 TAC4 SENP5 RAB11FIP3 GSE1 PREX1 COX8A RPS3 RBM14-RBM4 NDUFS4 CNOT10 LPIN2 CHD7 NRIP1 UGGT1 AGTPBP1 RBL1 PTPRS VEZT CTSD DPP8 KAT6B MECP2
NAP1L1 PRICKLE2 FHIP1A MTDH TLK1 ZNF708 ZNF148 TPM4 TBC1D5 SPTLC2 EP400 GAPVD1 GATA3 RNF168 ATF6 GRN COBLL1 MAP3K2 DENND5B STAT3 LY6E SRBD1 TBL1X MACF1 MAP4
CCDC125 BASP1 HIVEP3 SYT1 SLC9A7 FAM177A1 BZW2 PGK1 TBCD ZNF638 PAN3 WDPCP CNNM2 ZMYND8 CLASP1 APRT RNF216 NHSL1 TOP2B NIPSNAP1 ERCC2 MACC1 MYADM AARS1 PCDH7
